CPC014 HT29 6H-axon1408-10.0
Homo sapiens, Enrichr library LINCS L1000 Chem Pert

Set type: genes differentially expressed after treatment with a drug or compound
Resource: https://clue.io/

Up-regulated or higher (21):
- KLRC3 (killer cell lectin like receptor C3)
- FZD9 (frizzled class receptor 9)
- CACNB2 (calcium voltage-gated channel auxiliary subunit beta 2)
- DTL (denticleless E3 ubiquitin protein ligase adapter)
- ICAM3 (intercellular adhesion molecule 3)
- MAPKBP1 (mitogen-activated protein kinase binding protein 1)
- NR0B2 (nuclear receptor subfamily 0 group B member 2)
- FN1 (fibronectin 1)
- GFPT1 (glutamine--fructose-6-phosphate transaminase 1)
- RAD23A (RAD23 nucleotide excision repair protein A)
- OXA1L (OXA1L mitochondrial inner membrane insertase)
- SYNE2 (spectrin repeat containing nuclear envelope protein 2)
- ITSN1 (intersectin 1)
- ACOX1 (acyl-CoA oxidase 1)
- ADH5 (alcohol dehydrogenase 5 (class III), chi polypeptide)
- CBLL1 (Cbl proto-oncogene like 1)
- ITGB5 (integrin subunit beta 5)
- SMYD3 (SET and MYND domain containing 3)
- ABCD3 (ATP binding cassette subfamily D member 3)
- DYNC1LI2 (dynein cytoplasmic 1 light intermediate chain 2)
- CD40 (CD40 molecule)

Down-regulated or lower (60):
ABCA5, ABCA6, ACSBG1, AIP, AKR1C1, ALX3, AMACR, ANXA11, APEH, APOC1, ARHGAP25, ASMT, ASMTL, ATP2C1, ATP5F1D, AURKA, BHLHE40, CA4, CARMIL1, CDC40, CEP85, CHMP6, COQ8A, CORO1A, CREB1,
CROCC, CTTN, DDIT4, DHRS9, DOC2B, DPP6, EDA, EPS8, FAM149B1, FAM153A, GABRE, GNA11, GRM2, H3C12, H4C4, HDAC6, HGFAC, HLA-DRA, IL4R, JADE2, LINC01565, LPGAT1, MRPL19, MTCL1, NALF1,
NOS3, NPBWR2, RFX5, RXYLT1, SH3BP5, SMNDC1, TNIP1, UBE3C, URI1, YJU2
